Gene set: Supplemental, PMC5859395 (Tablesupplemental)
Species: Homo sapiens
Database: Enrichr library Table Mining of CRISPR Studies
Study: PMC5859395
Set type: hits from tables of published CRISPR screens

Genes (1841):
ZNF148, DCK, IL15, EXT1, SLCO5A1, HAVCR1, IFI16, TXNDC17, TIMP1, MAP6, PDE4DIP, TM4SF19, ASIP, IFRD1, PDGFA, TPRG1, MMP7, ATP8B4, TNFRSF4, EPC1, SEC14L2, GIMAP2, TRNT1, TRAF5, ENTPD7,
AHRR, ENPP2, RRBP1, PTMA, SEMA6A, PIM3, SUN2, SYNGR2, TDRD7, GIMAP4, PTPRO, GEN1, FOS, RAPH1, C1QB, BCL3, LILRA5, BET1, EML1, ZNF835, GOSR1, AXL, GPR137B, IFI44L, NPTX1,
SLC39A8, STARD4, RNF222, GAK, ATF5, ZNF620, UGT1A3, NFKBID, PDPN, SLAMF7, PEAK1, TPRA1, ACSL1, C19orf38, CEMIP, CASZ1, FAM90A1, NFS1, DTX3L, AK4, F2RL2, AGRN, NPR1, BTN3A1, OSGIN1,
CD163, PRDM16, DHRS9, SLC24A3, TTC39B, AMZ1, ARL5B, PLEKHH1, IGIP, BTN3A2, SCLT1, GATA2, TNIK, GPNMB, GIMAP5, CHORDC1, ZNF547, NAB2, FPR3, POLN, IMPA2, CEACAM3, TNIP3, P2RX4, FABP3,
KBTBD7, MTHFD2L, FXYD6, LSS, ZBP1, HSPA1A, KCNE2, BEST4, TAGLN, DHX58, PAQR8, AEN, GBP7, NFKB1, TAP1, TRIM31, STING1, PSD3, TUBB1, GPBAR1, PDGFB, MELTF, APOBEC3A_B, IL15RA, PMAIP1,
HS3ST3B1, CSRNP1, ZNF816, THBD, KLK8, IER5, ERI2, TRMT5, JAK2, PKIB, CCL7, ATP7A, HOMER2, DHFR2, GRAMD1B, STEAP4, NIBAN1, ATP13A3, FAM3B, DNAH12, ZC3HAV1L, PHC3, GUCY1A1, VEGFA, HIC1,
CCR5, AIDA, CETP, CACNA1I, ACSL4, FCGR2A, ZBED8, PSMB8, WHAMM, PLSCR2, STAT3, RRH, SLC35A2, SLC1A4, RAI14, SERPINB9, NT5C3A, PIWIL4, GNMT, ZKSCAN7, ZNF107, PYHIN1, YAP1, NRP2, EML4,
ZNF583, SLC23A2, SMN2, COL8A1, AMPD3, DAGLA, CBS, ZFP3, LRRC2, DSP, CNN1, YBX3, BATF3, CRY1, RSAD2, IL7R, COL1A1, TBC1D17, CD274, IGF2BP3, CXCL8, CORIN, NPAS2, SLC12A8, FMNL2,
GLIPR2, MMP2, TNFSF14, SPTLC2, TXNRD1, CRIM1, CCDC87, APOE, TMOD3, WDR64, PKP2, DNAJB5, RABGAP1L, RIN2, ZNF200, PXDC1, RFPL4A, PLEKHA4, ARHGEF3, LIN37, LGMN, NMRAL1, LPAR1, PTPRU, REEP3,
ABL2, TAP2, FEZ1, DNAAF1, B3GAT2, AMPH, COL27A1, IFI27, FCRL4, HASPIN, ZNG1C, EDNRB, FBXO39, LMO2, VGF, SLC38A3, SAMD9L, SNX18, ZNF594, DCDC1, ARMC9, NEFH, ESPL1, SLFN12, SPATC1,
ARG1, BEST1, GPR84, RASL10A, GRHL1, DUOX2, EMP2, KLHL31, ANP32B, PLK2, IKBKE, MID2, LHX2, GTF2IRD1, ZG16B, CD47, RBM11, KYNU, APOBEC3H, DNAJC28, CCND1, CRYBB3, ASCL2, DBF4B, EOLA1,
ITGB7, HTR1D, KEAP1, CCL2, GREM1, TNFRSF18, ST8SIA4, PML, UBA6, ME3, DEFA3, WNT5A, EXOC4, HEXD, ZNG1E, RHPN1, TMEM229B, HSH2D, TIFAB, YEATS2, SOBP, IDO1, GADD45B, THBS1, ERLEC1,
FKBP5, IRF1, CDHR5, RAB33A, SYNE2, MSR1, BUB1, GRB10, CD74, ZNF772, RGS1, TRIM69, ZNF384, CLDN11, AKAP12, IARS1, SERPINB2, MIR9-1HG, ADORA3, GGT5, NEMP1, CR1L, POLR1G, SLC23A3, ABCG2,
GPR157, CD163L1, WHRN, PTGFRN, ZNF419, SPP1, CHRNA6, TMEM51, KCNJ11, RBKS, MT1M, COA5, SRRM3, ADAM28, TM2D2, ABCA7, CD244, PGAP1, FNDC4, TMEM184A, PUS1, RIPK1, FOXC1, ACSM5, LAMP5,
HEATR9, OLR1, ZNF540, ALDOB, SRGAP2B, GPR15, METTL13, THTPA, CYTH1, CBY3, CIMAP1B, PRR16, MOAP1, IFIT1B, MIA3, SCO2, IL1R1, KPNB1, NKD2, HES4, MMP14, OLIG2, IL3RA, CCL4, LYPD3,
CA2, SYN1, SLC16A4, TIPE3, RNASEL, CD80, PIK3R3, CD300E, ZBTB43, IL12RB2, PCDH11X, MYD88, TASL, MITF, ATP10A, CALCA, ZNF485, WLS, KIR3DL1, ABCB1, HMSD, TFPI, RPL41, TMEM217, CDK18,
XRN1, RAB24, SLC2A5, RADIL, MGAT5B, VAMP5, PPP2R2A, PSMB9, SDC2, LY6E, UBE2QL1, ADAR, ZNF441, CYP19A1, ADGRG6, PRICKLE1, FZD5, RGS22, RNF213, IER2, AKAP7, PLEKHG7, USP18, MMP13, UNC93B1,
MX2, ADARB2, PAX9, ELF1, SLC16A1, BRCA2, LIPG, TBX1, PALM2AKAP2, KLK10, KHDC4, ZNF879, TDRD6, LDHAL6A, CYP26A1, CAMSAP2, CA13, B3GALT4, PHF11, CRTAM, PRKAG3, LRRC3, KCNJ2, NSUN7, ZNF501,
SHFL, TRIB2, MCUB, NAIP, DPYSL3, SERPINE1, MED12, IL36RN, C10orf55, ZNF260, PSMB11, MN1, MNDA, ZNF543, TMPRSS3, RTCB, C14orf119, APOBEC3A, CASP7, MAFK, NQO1, ZNF613, KRT1, SUCNR1, GMPR,
TNFAIP6, ESM1, TLX2, HEY1, CCNA1, S100A2, SDC3, XDH, UPP2, IL27, CD84, LHFPL1, DAXX, NTNG2, GAL3ST1, GNRH1, LRRC32, HAMP, ZMYND15, EGR1, SEC22B, PHLDB1, TNFAIP3, GTPBP2, PSEN2,
FABP5, ANKS1B, ITGAV, SMIM15, ARNT2, PRG4, ZNF572, CYP4F22, ZNF780B, ANKRD66, LGALS2, KAT2B, BMAL2, MX1, ZNF239, RGS16, TAGAP, TLR7, KIFC3, CTTNBP2NL, MGLL, DUSP19, MATCAP1, ATCAY, TMEM186,
CDKN1A, LGALS9B, TFRC, ZC3H12A, HAVCR2, H1-2, RIMOC1, CKB, RABAC1, CXCL1, USP41P, EXOSC9, SAMSN1, TTC7B, TNFSF10, MYO1E, ELAVL4, CX3CR1, CXCL9, CDH1, TRIM34, GPATCH11, TCN2, ASCC3, C1GALT1,
TAPBP, OGFR, RGL4, SDS, MYO6, APOBEC3B, ZNRF2, MS4A12, HES1, CYP27A1, CCND2, COMMD3, H2AC19, ALYREF, VMP1, EXOC3L1, PPFIA4, MAFF, SAT1, CARD6, GCNA, SGIP1, QNG1, GCNT2, CCDC9,
SERPINF1, CARD17P, APOBEC3C, AKAP8, PKLR, CRYBG1, CCL23, SLC38A5, ADGRE1, CENPP, GCLM, HDX, FAM170B, IFI44, MDK, PDGFRL, S1PR3, ETNK1, ZNF140, KCTD19, TNFSF13B, SLC1A3, STAT2, SCN4B, SSB,
IFITM5, SP140, SOCS1, GRIN3A, PNRC1, TEAD1, ZNF2, TIMP3, GRIN2C, MS4A4A, LRRC3B, NPC2, NRARP, OR5K2, PNP, A4GALT, MAP3K14, PLK3, P2RX7, LIG4, SOCS2, ANXA2R, MYOF, PNPT1, DCSTAMP,
TMEM52B, EDN1, MT2A, HES2, STX17, MB21D2, SPDYA, CBR1, PTK2B, CDKN2B, CALD1, ELFN1, TRPC3, ITIH2, TFEC, TGM5, ZC3H12C, CEACAM1, SMAD3, HSPH1, C3AR1, LIAT1, ZNF234, DEFA1, ACOT13,
YJEFN3, TTC21A, FAM20C, TOR1B, CD180, UGT1A1, ICAM3, RBCK1, WNT1, SQLE, PARP12, TNF, SLC15A3, ADAMTS7, ZNF850, SLC43A2, FAM53A, AURKB, CFAP54, H4C8, HSPA6, TRAFD1, TAS2R14, UBQLNL, INSIG1,
STIMATE, SKIDA1, BLZF1, ASPHD2, ACVR2A, CXCL2, LILRB3, NCAPG, NKD1, ZNF366, SCG3, ST3GAL6, C1QC, H2BC4, HPS5, CTRL, TIMP4, TMEM60, CEBPB, CKS2, HAPLN3, CSF2RA, SERTAD1, PLSCR1, RHBDL3,
TREX1, MSC, PLAAT4, TNFRSF9, CABP4, BIRC3, APOBEC3F, KLF10, TLR3, RUMY1, TAS2R3, TENT5B, ZNF229, RGS13, CCDC50, SAA1, CPT1B, CDC42EP2, LGALS3BP, LYPLA1, HOMEZ, ALDH1B1, SMAD7, TRIM36, GIMAP7,
ANGPTL1, AZI2, GTF2E1, CLIC5, NPR2, PHACTR4, ST3GAL4, WIPF1, SLC1A1, ICAM1, INHBA, CSF3R, LAG3, IFITM3, AHNAK2, ZFHX2, PI3, HEG1, PKD2L1, IRF8, TNK2, BCAS4, PDK1, INAVA, BBS12,
MPIG6B, NXPH4, STAP1, ARID5A, ZNF618, RUBCN, FFAR3, MTHFD1L, IFI30, TMEM268, DPYS, ENDOD1, CLEC5A, LRIF1, AMACR, HERC5, IL6ST, KDR, H2BC12, CCR1, SOD2, ZNF205, OSMR, CNP, PHLDA2,
PSMA6, DSE, CYP1B1, CLEC2B, RMI1, SAMD9, FBXO6, ADAMTS6, TRIP6, ETV7, CHST7, ZBTB42, UGT1A7, MOB3C, C17orf67, FAM3C, EMP1, APOL2, LINC03040, ZC3HAV1, NFIX, ZNF844, TAF1A, STX1A, MYBPC3,
SRXN1, ZFYVE27, RIMS3, IGFBP2, GIMAP6, AKT3, AGXT, TRIM56, RNF19B, LRATD2, JRKL, ANOS1, C21orf91, ABCD1, PLA2G4A, CISH, ZBTB46, PPM1K, DYNLT5, LPAR6, SOS1, GLI3, LIFR, SHOX2, KLHL34,
DRAM1, BBS10, PADI2, FCGR3B, ACAP1, BCL2L14, NPM3, SULF2, WNT10A, CTSS, SIGLEC1, SEC14L3, PLSCR4, PPP2R5C, ATL1, LGALS9, LRG1, STRIP2, EIF3L, SUSD3, ZNF350, IRF9, TBX3, PDE6H, CXCR4,
CAVIN1, SLC37A2, IL4I1, ADM2, C18orf54, FAP, CD86, TRIM22, PLAAT5, GPX2, GZMB, GLRX, MRM1, CCM2L, B3GNT5, PMP22, APOL1, TNFSF15, SLC6A9, CLEC4D, MSMB, FITM1, ARMCX3, C1S, HIP1,
SEC24D, SDC4, C1QA, LGALS9C, NFIL3, EOMES, TMEM62, SMTNL1, BLMH, GPR35, PEAK3, SP100, PARP15, GNG4, KCNJ10, FAS, TIMD4, SCIN, LRP12, MYO1G, ACTL10, TOR1AIP2, TINAGL1, CCL4L1, ZNF780A,
H3C4, SEMA6D, NR4A3, NRIP3, GIN1, ERLIN1, DLL1, CCDC39, PPARG, DUSP16, FCGR1A, ZNF257, MT1H, FGL2, OAS2, ZNF385B, CFAP46, DDIT4, EDEM1, SCN5A, H2AC20, IL6, EPHB2, BCAR3, MMP19,
ESR1, FOSL1, PTPRN2, OSBPL9, MAP3K5, LAMP3, PARP14, MOCS3, ZBED8L, FAM135B, RASSF4, H3-5, CCRL2, IFNGR1, ARHGAP25, SWAP70, RALA, ZNF704, UGDH, RBMS2, CLU, APOBEC1, C1orf74, RXFP1, MASTL,
KIAA1958, LCOR, STARD5, LORICRIN, LEPR, GEMIN5, NR4A2, TM4SF1, IGSF3, GCA, CCDC89, OR52K2, ITIH4, HSD17B14, CMKLR1, CD226, GART, SLAMF1, MLKL, TRPA1, ANKRD1, CHRNA10, ZNF701, MED20, SEMA6B,
PLAU, EPAS1, HK2, TKTL1, KBTBD8, TAFA3, TENT5A, CTCFL, UGT1A10, PEA15, FZD2, FPR2, SLC28A2, ZNF616, RSPH9, HSPA1B, LAP3, CD109, PRAME, RASGRP3, CPT1A, ALDH1A1, KCNH4, PATL2, IGF2BP2,
ZBED1, FUT4, ZNF221, GPR155, PPIF, CFAP91, TRMT1L, STAT1, GML, SNN, METTL18, BHLHE40, CALHM6, IFI6, TMEM123, DMXL2, MMP9, IFIH1, HPSE, TRIM25, SEMA4D, OASL, IRGM, PRDM1, CX3CL1,
H2BC21, TMEM187, GJA4, FAR1, KPTN, TGM1, MC5R, SVBP, RIGI, RNF114, KCTD11, RAPGEF5, BTN3A3, ISG15, RTP4, CRACDL, CNGA1, GPR171, RND3, RASL10B, PEX12, MAB21L2, GPR31, DACT3, NLRC5,
SSTR3, ATP6V0D2, NCF1, PRKAG2, INHA, MUC1, TAFA2, LAIR2, ARHGEF26, SPTA1, CPEB3, SLC41A2, XAF1, ZFP37, LYSMD2, IL12RB1, KLHL41, CCL4L2, SNX24, IL17RB, RNF24, GBP2, TRIM6, MAX, LGALS3,
RTL5, CHI3L2, UBFD1, IL18BP, ISG20, GCNT1, SLC35E4, TAS2R4, MT1A, HESX1, ELOVL7, FILIP1L, TXNIP, FASLG, HMOX1, SIRPA, CFAP263, NCOA7, HSPA1L, ALCAM, EPB41L3, CTXN1, GPR161, THNSL1, CHAC1,
OLFM2, FSCN1, MED18, CD276, PARPBP, FST, NRL, PDE7B, OLFML3, NCAM1, MT1G, ICAM2, AARS1, TLR1, ZBTB6, PDGFC, ALX1, TRIM21, UBE2Z, ANKFY1, SLC27A2, ABTB2, ASPA, ARRDC3, ZNF691,
GCLC, PLPPR4, CXCL13, SECTM1, ZNF285, TCIRG1, IL1RN, CPNE7, HRH1, IGSF1, PELI1, SAMD4A, ADORA2A, CHRNB2, MYC, CLEC2D, FUCA1, RIPK2, ZNF541, RIPK3, EHD4, PGBD1, DDX3X, RDH16, C22orf42,
ENG, ITPRIPL2, PSMB10, CFAP73, SSBP3, HSD11B1, VGLL2, COPB2, UBD, LDHAL6B, TRIM38, COXFA4L3, H3C6, IDO2, PRLR, DYNLT1, NEXN, RBM43, VMO1, ADPRM, CH25H, GBP4, SMCHD1, ANGPTL6, DNAJC1,
PLAC4, NRN1, GAREM1, IFI27L2, ADAMTS14, KIR3DL3, OSBPL6, TMEM63A, ANK3, P2RY14, BAZ1A, RAB42, ATP10D, PI4K2B, IFNLR1, H2AC6, RAB19, PXK, LILRB4, MS4A6A, DHDH, SAMHD1, TNFSF8, IER3, CABLES1,
MICB, CMTR1, MXD1, DKK3, UBE2S, RNF144B, CCL5, PDCD4, ZNF470, TLCD1, CHMP5, KLK9, CHRM5, SIK1, CPA6, SGPP2, IRF2, RASGEF1B, LIPM, GOLPH3L, RPL22, ACOD1, ZSCAN20, MCL1, PDCD1LG2,
CLDN23, B4GALT5, KCNN1, N4BP1, ZNF181, CXCR6, FCGR1BP, MYO10, C2orf42, SERPING1, TLN2, ZNF225, MAPK8IP2, GBP6, CLECL1, FN1, UGT1A8, USP44, PLA2G4C, PLAC8, AMOTL2, SPAG6, NCOA3, RGS20, TREM2,
LCN12, RTN2, CXCL11, OAS1, SLC45A2, DEPP1, UGT1A5, TOR3A, BRIP1, ODC1, C11orf68, PRKD2, NUP62, SP110, ZKSCAN4, BTBD19, CD9, CGAS, USP37, SCARB2, NIPAL1, BRSK1, TMEM255A, SRBD1, SLC25A30,
NFXL1, C2orf66, KLHDC7B, DCANP1, DSG2, NECTIN2, ZNFX1, DCDC2B, CD40, MAOA, PLEK2, IGFBP4, PABPC4, ZFP36, RASAL2, KIR2DL5A, WDCP, ZBTB9, DAPP1, ISOC1, WDFY1, SYT17, IRAK2, VASH1, SLFN5,
C12orf60, BMAL1, NIPAL4, LPL, SYTL2, CSNK1G2, CRLF2, SPATS2L, PMM2, FRMD3, DMD, PSAT1, DUSP28, CREB3L3, OPTN, SLC52A1, BATF2, BNIP5, ZNF132, PHF23, P2RY2, RETREG1, CREBRF, KCTD21, TMEM106A,
NEURL3, CLEC4E, CD69, CEBPD, ST3GAL5, CYP2J2, CCNG1, ANKRD22, MIDN, GPR33, NUB1, SERINC2, PPM1E, MOV10, BARD1, FOSL2, NCR3LG1, FNDC3B, IFIT5, PDE4B, KIFBP, BLOC1S2, GPD2, C4orf33, CAPN2,
TNNI1, PLA2G7, NBN, OAS3, CXCL10, SCIMP, DYNLL1, CCND3, SLIT2, SENP8, SLC2A3, IRF3, SLC2A14, TRANK1, TNFSF18, AGT, TNFRSF12A, PRSS35, B2M, CASP12, NUP160, RGL1, UBE2L6, ESR2, CFH,
LMTK3, FAM241A, BLNK, PTPRD, KCTD14, DYSF, PARP10, SLC7A1, ARHGAP27, SWT1, ARG2, GAL3ST4, TMEM266, CCR7, CACNA1G, C5orf34, SLC35F5, APOF, JADE2, PRDM11, SRC, ENPP1, MEX3B, IFT81, ZEB2,
STAT4, IFT74, GPR68, KIR2DL1, GBP3, SLC25A19, MAVS, IRF5, SLC7A11, FAM20A, MRC2, PSME1, HCAR2, MTCP1, VWCE, HERC6, TNNT2, PARS2, H2BC5, ARSB, MTF1, CCL1, GALNT2, OSBPL5, HSPA4L,
TRIM14, CTSL, CLEC4F, CDCA4, SEC62, REC8, DUOXA2, BST2, SPPL2A, UPB1, IL13RA1, PCBP3, UGT1A9, MSMO1, IFIT2, FAM8A1, ST6GALNAC1, IRF7, CFB, CLDND1, BLVRA, ANXA10, DNASE1L2, EGR2, CCL20,
SCAMP5, LACC1, MEP1A, CXCL16, C6orf62, CCDC181, SLC25A28, MAFB, CCL8, APOBEC3D, CDKN1C, ANKRD33B, ANKEF1, OSM, ZNF829, HS3ST1, DDX3Y, FICD, PEX11A, NTRK1, ATL3, ATP6V0A1, GARIN4, UGT1A4, DDX60L,
OR2B11, IFI35, SNAI1, MKX, RNF34, ZCCHC2, ITGA1, ME1, CALCRL, CATSPERD, EREG, GPAT3, FAM186B, CARD16, TYRO3, EFR3A, IFIT3, RALGDS, NDN, CLIC4, KRT2, PIPOX, IFT56, SHISA5, ATF3,
SPHK1, PAX8, ACOT9, SPON1, SNX5, YAE1, WARS1, SCGB2A1, FGD2, SCAND3, NUDCD1, PPP1R10, FFAR2, CYP1A1, CCDC92, PREX2, AOC2, ECEL1, MFSD12, BAG1, S100A8, P2RY6, NABP1, ZSWIM4, SPINK1,
OPRM1, CCL22, KIAA0040, CLBA1, SYNM, GTPBP1, LIF, LHFPL2, PDGFRB, HEY2, MAMLD1, PLAAT3, DZIP1L, SLC16A3, NFE2L3, EPOP, IL1B, TMEM171, ASB2, BATF, RAD9A, KPNA7, NUP43, ZNF175, ZNF684,
CCL19, KIAA0825, AQP9, PREPL, NUP205, NFKBIA, IL18, PAPOLG, TJP1, ABCA6, USP25, NME8, SFT2D2, TGM2, TCF4, IL23A, DCAF7, SIAH3, ZNF28, CASP5, TRADD, APOBEC3G, TRIM5, B3GALT2, SYNJ1,
SEMA4G, ZNF189, ADPRH, APOL4, CBLN3, OR52N4, PLIN2, TSACC, RAB27A, AP1S3, PLEKHF1, MCOLN2, MREG, ETV6, H1-0, GSDMD, MAP3K8, SEMA3B, FLT1, RNASE4, FCGR3A, CD207, HTRA4, ZNF610, ZFYVE26,
KITLG, RIF1, ERICH3, GBP1, EHF, MAP1LC3C, TCHH, FOSB, NR4A1, CD38, MS4A7, NKAIN1, PSME2, IL1A, UBA7, TRIB3, ADA, ZUP1, GCH1, GALM, MINPP1, ZNF696, TNFRSF10A, GAPT, KIAA1217,
SLCO3A1, TMEM177, FAM184A, FNDC7, YPEL4, ZNG1B, CCL24, PKDCC, LARP4, SIX4, DEFB1, LAD1, MOXD1, KMO, GJA3, IER5L, PLCB3, ARHGAP31, HELZ2, IFITM1, DPCD, SPTBN4, HIVEP1, APOL3, MYO1C,
JUP, DCP1A, COL4A2, ELL3, MVB12B, STUM, PYCR1, CETN3, ADGRB1, IQGAP2, SLCO4A1, RASAL1, UGT1A6, KIAA1671, RIMBP3, DDX60, PAK3, ALDH1A2, FPR1, CST6, VRK2, AKT1S1, GNB4, SLAMF9, H4C14,
TRAF1, SLC16A13, EIF2AK2, DDO, GPR180, ID1, HSD3B7, APOC2, H2AC18, CACNA1A, CRP, IFNAR1, TMEM178B, TAPBPL, ALAS1, TNS1, MT1X, ITGA11, IL1R2, RNASE6, IFITM10, KIR2DS5, GPC2, MT1F, SLAMF8,
ERAP2, PLAUR, RUFY4, MYO5C, DUSP5, SOCS6, LGALS8, ALDH1L2, HCN3, NAMPT, WDR5B, DUSP2, PARP9, PROCR, SRGAP2, TMEM54, G6PC1, CASP1, DENND1B, CFAP69, NDC80, RBM25, FKBP1B, AKAP3, PLAAT2,
ZNF436, NMI, ZSWIM3, H2BC18, CCL13, KIF14, NT5DC2, TLK2, NUP50, CEP19, LIMS1, MMACHC, DRAP1, HELB, TCF7L2, RAB39A, SLC40A1, LPGAT1, SASS6, ETV3, CDK17, COBL, CES1, TMEM41B, IL9R,
PCDH17, DDX24, PARP11, DCUN1D3, RHOB, SPIN4, SPSB1, TMEM244, OTOF, CMPK2, TMEM140, A2M, ADM, P2RY1, C5orf58, POP1, CMYA5, VEGFC, BTC, ZNF322, IRF2BPL, C1orf122, PLEKHN1, MOSMO, LTF,
RMI2, TNFRSF11A, ZNG1F, UBTD2, CXCL3, LRRN3, TENT5C, EPSTI1, STX11, ATP1B1, IL10, SLC18B1, RHOF, ZFYVE16, GBP5, AIM2, DDX4, FTL, EBI3, KIR2DL4, SERPINB7, ULK4, H1-4, APOL6, ABLIM3,
UCP3, DOCK4, GIMAP8, TUFT1, AFG2A, G3BP1, LPXN, LRRCC1, TLR2, NCS1, NFKB2, TNFRSF25, H1-3, LMNB1, ATP10B, NUPR1, KREMEN2, ADAP2, PMEPA1, IFIT1, CD72, SSTR2, CXCL12, CHAC2, TRIM68,
MACC1, DNAJB4, NFKBIZ, NPIPA1, PVRIG, C1QTNF1, SLC25A53, ZBTB21, H2AC21, SACK1G, PLA1A, GADD45G, CYP27B1, ZSCAN22, IFITM2, PFKFB3
